Organism: Homo sapiens
Source: ChEA3 benchmark signatures
Content: genes that go up after a single transcription factor is knocked out, knocked down or overexpressed (GEO study)

Genes (394):
TLE4 POPDC1 ALPK1 MAP7 HOXC9 HOXA5 SLC27A2 CABYR BCKDHA H2AC7 HLA-DPB1 CDH2 LIN28B CNTN1 MSI1 HOXB13 FZD3 DMKN UGT3A2 MYSM1 WDR44 TPD52L1 VCAN FOXG1 STXBP5L
CXADR MAP7D2 MAP3K21 COCH ZNF589 IFNAR2 GRK3 CDS1 ZIC3 GYG2 FBXO25 SLC13A3 CNTLN SQLE IGF2BP1 SNORD61 MIR19B1 MED12L LRP1B FSD1 SLC7A8 PAX3 DDX17 HEY2 CTSV
DIXDC1 HOXB6 SLC19A1 SLC6A8 NEK3 TMEM47 CYB5D1 SYT14 SLC6A15 CIB2 TBX18 KIF5A ZNF703 NEFM DPYSL5 SNORD36B ADAM23 RND2 EPHA3 H4C4 SNORA69 UCHL1 DOCK3 TSPAN18 KIF1A
ZNF667-AS1 ALX1 CACHD1 IL17RB SLC9B2 H4C5 RPS6KA6 PECR PRKD1 PCDH10 OR51B2 HOXD11 ZBTB10 ELOVL4 NCAM1 MACROH2A2 BMP7 HOXB5 SPHAR TSPYL1 CA8 ANO5 ANKRD20A8P FASTKD1 ENAH
TMOD1 DUSP19 CKB HBE1 GPRC5B PTPN13 PLAGL1 FAM117B LRRTM4 ALDH1A2 CD109 HELB GABRB3 TBX3 SLIT2 RNF157 NELL2 NETO2 GK TEX15 SEMA6A NKAPP1 SYT1 PHGDH KLHL13
NUP210 DNM1P46 MGARP VCF2 PWWP3B RNF122 LINC00328 TMEM67 BCL11A OR51B4 ZNF518A TARS3 GPC3 CBS FAM229B PICK1 DIPK1B HLA-DRB3 USP18 FAM227A AUTS2 SLC16A1 NSMCE2 PARVB ID4
NR6A1 TSPAN7 MAFIP DSC2 SLITRK5 CA2 ATP5PO POGLUT2 FAR2 HOXA6 PAX6 PRPS1 DAPK1 ALDH1L2 DACH1 PCDH7 EDA2R PRAME MYO1D CECR2 ZNF711 DNAJC12 FAM234B SPIN3 DPCD
ARHGAP44 HYKK TUB ZCCHC12 SNORA14B TMEM117 SMPDL3B PTGFRN CENPV DMC1 ADAM21P1 CCDC181 GLA UNC5C GLDC PIBF1 NUDT11 RBM41 GAL ZDBF2 KIF5C MFHAS1 IL1A ZNF382 KCTD12
UBN2 GJC1 ZBTB26 H2BC7 HOXB9 EXPH5 DCAKD AS3MT HOXA9 ARF2P DLX2 BEX4 MAGED4B PIGM MIR218-1 HOXB2 ZNF597 POU4F1 NCR3LG1 RNF125 RASEF STRBP ZNF280B ADGRL3 ZNF594
HEY1 ISYNA1 ID2 TULP3 ERV3-1 ZNF138 HLA-DPA1 NKRF NEFL SLC35F1 ACAD11 FKBP10 GLT8D2 CHD7 STC2 MID2 NUDT7 GABRQ DSC3 TET1 IRS4 CDR1 TMLHE SALL1 PLEKHB1
ARID4B ZNF429 IQGAP2 MAP2K6 RBM11 SIMC1 LRRC34 ARRDC4 NRIP3 NID2 NRN1 CYFIP2 TM2D3 SLAIN1 HEATR1 SULT1C4 SCML2 ZNF503 ZBTB33 SV2A NF1 MIR600HG RNF128 SESN3 CPS1
TMTC1 KCNMB4 FLVCR1 RFLNB ASIC1 SNORA50A LRCH2 CCNG1 FOCAD PUS3 SLITRK3 HS6ST2 EPB41L3 ZNF483 FAM8A1 NF2 IRF8 DGKE SNCA MAGED1 ELOVL2 JAM3 ZNF680 SHPRH SMAD9
GPR50 SLC47A1 FBXL21P ZNF275 TARBP1 TSC22D3 HOXA7 SPATA6 SFMBT2 ANKRD13C-DT LPAR3 AKAP12 ARRDC1-AS1 RARB AMOT KPNA5 KIT ATXN7L3B BBS4 HOXA2 MARVELD2 SEPTIN3 SACK1B SERPINF1 IL1B
CFAP263 KLHL9 ZIC2 KCNJ2 ZNF204P GPM6B CKMT1A INA EPB41 ATF7IP2 SLC16A10 STAG3L4 ENPP5 NID1 HOXA4 H3C6 ARL17B ANGEL1 LINC00665 SELENOP SRD5A3 HOXC10 DNAH14 FREM2 ETFRF1
ADD2 EBF3 PPP1R13B CDKN2A HLA-DRB1 ISG20L2 HAND1 ZNF678 CDCA7 RDH10 NKAP ESM1 TMEM100 RAB3C DYNC2H1 MTAP RABL2A TAF12 FBN2 USP2 SLC25A27 HOXD10 DHRS7 FAM117A EPHA7
VANGL2 GUCY1B1 TMEM63C PON2 KCNT2 TMEM255A PAK3 PBX1 ZNF92 TBX20 GREB1L L3MBTL3 HOOK1 CLCN5 NUP62CL HOXD13 TCF4 CES3 HAUS6

Experiment: HMGA2 KD HUMAN GSE43741 CREEDSID GENE 2854 UP
